Organism: Homo sapiens
Source: Harmonizome dataset Tahoe Therapeutics Tahoe 100M Perturbation Atlas
Set type: drug perturbation
Association: gene-drug perturbation associations by differential expression of gene following drug perturbation
Measurement: gene expression by RNA-seq

Increased expression (100):
TXNRD1 OGA KDM6A HSP90AB1 NPM1 ZMYM2 NCKAP1 NAMPT EREG RAD21 BTAF1 RB1CC1 NEK7 FHIP1A SERINC1 HNRNPR CKAP5 USP3 CAPRIN1 UBQLN1 CAMTA1 SPTBN1 PDZD8 BRWD3 PAN3
SBF2 SUCO WDR26 ADAM17 ZNF841 TM9SF3 FAR1 TENT2 PUM2 ANLN ANO6 NCAPG2 ANKRD36 CDC73 EFR3A AFDN PHC3 CUL3 TES SMYD3 USP9X PRP4K OSBPL9 SLC35F5 KDM3A
CEP192 HERC1 RBM26 ARHGEF12 CARD16 PTPN11 NBAS TRPM7 EHF DIAPH3 THOC1 GCLC CPSF6 STX16 DHX15 CDK8 EMSY FANCI LUC7L2 COG5 PTBP2 ZFC3H1 GBE1 CREBRF RNF169
SMG7 UBR5 USP12 TAS2R14 USPL1 WDR37 PSME4 VPS13A TFG GNAI3 HNRNPDL TRIO MON2 TIPARP TNPO1 HSPA8 NRIP1 ARRDC3 PNN ICE1 MGAT5 DNAJB11 STT3B RCOR3 DIDO1

Decreased expression (100):
- FTL (ferritin light chain)
- GAPDH (glyceraldehyde-3-phosphate dehydrogenase)
- NDRG1 (N-myc downstream regulated 1)
- TPT1 (tumor protein, translationally-controlled 1)
- RPS6 (ribosomal protein S6)
- PTMA (prothymosin alpha)
- TMSB10 (thymosin beta 10)
- PABPC1 (poly(A) binding protein cytoplasmic 1)
- MYH14 (myosin heavy chain 14)
- FTH1 (ferritin heavy chain 1)
- LOC102724023 (glutamine amidotransferase class 1 domain containing 3B)
- RPLP1 (ribosomal protein lateral stalk subunit P1)
- RPS19 (ribosomal protein S19)
- ACTG1 (actin gamma 1)
- RPS8 (ribosomal protein S8)
- RPL23 (ribosomal protein L23)
- RPL35A (ribosomal protein L35a)
- EGR1 (early growth response 1)
- B2M (beta-2-microglobulin)
- SLC12A2 (solute carrier family 12 member 2)
- RPLP2 (ribosomal protein lateral stalk subunit P2)
- RPL34 (ribosomal protein L34)
- ANXA2 (annexin A2)
- RPS3 (ribosomal protein S3)
- PKM (pyruvate kinase M1/2)
- RPS11 (ribosomal protein S11)
- S100A10 (S100 calcium binding protein A10)
- LYZ (lysozyme)
- RPS13 (ribosomal protein S13)
- FOSB (FosB proto-oncogene, AP-1 transcription factor subunit)
- ACTN4 (actinin alpha 4)
- SERPINA1 (serpin family A member 1)
- ITPKC (inositol-trisphosphate 3-kinase C)
- RPL28 (ribosomal protein L28)
- KRT19 (keratin 19)
- RPS21 (ribosomal protein S21)
- LMNA (lamin A/C)
- S100A6 (S100 calcium binding protein A6)
- RPS16 (ribosomal protein S16)
- RPS12 (ribosomal protein S12)
- KRT20 (keratin 20)
- RPL11 (ribosomal protein L11)
- RPL8 (ribosomal protein L8)
- FRY (FRY microtubule binding protein)
- RPS5 (ribosomal protein S5)
- RPS23 (ribosomal protein S23)
- CD55 (CD55 molecule (Cromer blood group))
- ASTN2 (astrotactin 2)
- RPS25 (ribosomal protein S25)
- EZR (ezrin)
- RPL31 (ribosomal protein L31)
- KRT8 (keratin 8)
- TJP1 (tight junction protein 1)
- ST3GAL1 (ST3 beta-galactoside alpha-2,3-sialyltransferase 1)
- KRT18 (keratin 18)
- SLC2A1 (solute carrier family 2 member 1)
- TMC5 (transmembrane channel like 5)
- WASF2 (WASP family member 2)
- BAIAP2L1 (BAR/IMD domain containing adaptor protein 2 like 1)
- RPL9 (ribosomal protein L9)
- RPL18 (ribosomal protein L18)
- PPDPF (pancreatic progenitor cell differentiation and proliferation factor)
- LOC112694756 (uncharaterized LOC112694756)
- LMO7 (LIM domain 7)
- RPLP0 (ribosomal protein lateral stalk subunit P0)
- RPS24 (ribosomal protein S24)
- RPL5 (ribosomal protein L5)
- P4HB (prolyl 4-hydroxylase subunit beta)
- SCD (stearoyl-CoA desaturase)
- RPL27A (ribosomal protein L27a)
- TRIB1 (tribbles pseudokinase 1)
- GMDS (GDP-mannose 4,6-dehydratase)
- GCNT3 (glucosaminyl (N-acetyl) transferase 3, mucin type)
- SERF2 (small EDRK-rich factor 2)
- EIF1 (eukaryotic translation initiation factor 1)
- CNRIP1 (cannabinoid receptor interacting protein 1)
- RPL12 (ribosomal protein L12)
- MYL12B (myosin light chain 12B)
- RPL13A (ribosomal protein L13a)
- RPS14 (ribosomal protein S14)
- POTEF (POTE ankyrin domain family member F)
- MYO1E (myosin IE)
- HMGA1 (high mobility group AT-hook 1)
- SPINT2 (serine peptidase inhibitor, Kunitz type 2)
- RPS17 (ribosomal protein S17)
- RPL36A (ribosomal protein L36a)
- RNF213 (ring finger protein 213)
- ZSWIM6 (zinc finger SWIM-type containing 6)
- PITPNC1 (phosphatidylinositol transfer protein cytoplasmic 1)
- BPTF (bromodomain PHD finger transcription factor)
- S100P (S100 calcium binding protein P)
- B4GALT5 (beta-1,4-galactosyltransferase 5)
- ID1 (inhibitor of DNA binding 1)
- JUN (Jun proto-oncogene, AP-1 transcription factor subunit)
- RPS27 (ribosomal protein S27)
- RPS27A (ribosomal protein S27a)
- RPL37A (ribosomal protein L37a)
- AGAP1 (ArfGAP with GTPase domain, ankyrin repeat and PH domain 1)
- EPS8 (EGFR pathway substrate 8, signaling adaptor)
- RPL37 (ribosomal protein L37)

Set: Bosentan (hydrate)_HT-29
Bosentan (hydrate) perturbation in HT-29 cell line (Tahoe Therapeutics)
